Gene set: CPC019 MCF7 6H-BRD-K91145395-10.0
Species: Homo sapiens
Database: Enrichr library LINCS L1000 Chem Pert
Set type: genes differentially expressed after treatment with a drug or compound
Resource: https://clue.io/

Up-regulated or higher (253):
ABCA5 ABCA6 ABCC5 ABCF2 ACO2 ACTG1 ADAR ADM AGO2 AK2 AKR1B1 AKR1C3 ALDH18A1 ALG12 AMACR ANKRA2 ANXA11 AOX1 APEH APMAP APOE APOOL APPBP2 AQP1 AQP7
ARHGAP19 ARHGAP25 ARHGAP35 ARHGEF12 ARHGEF3 ARID4A ARID5B ARL6IP1 ARRB2 ART1 ASAH1 ASB1 ASIC2 ASMTL ATG10 ATP11A ATP1A1 ATP2B1 ATP2B3 ATP2C1 ATP5F1D ATP6V1C1 ATRAID ATRX ATXN10
ATXN2L AURKA AZIN1 BACE1 BAHCC1 BCL10 BCL2 BCL2L10 BCLAF1 BCR BHLHE40 BLVRB BOP1 BPESC1 BRD4 BRS3 BUB1 CA4 CA7 CACNA1D CACNB1 CACNG4 CACNG5 CAMK1G CAPG
CAPRIN1 CARMIL1 CBX3 CCDC106 CCDC15 CCDC22 CCND1 CCR2 CCR9 CD244 CD47 CDC14B CDC20 CDC40 CDC42EP4 CDH10 CDK13 CDK5RAP3 CEACAM1 CEBPD CELF2 CEP72 CEP76 CERS4 CHD8
CHMP1B CHP2 CHRNB3 CIB2 CLDN7 CLN8 CNPY2 COL10A1 COL1A1 COL4A3 COLGALT2 COMMD8 CRHR2 CTNNAL1 CXCR3 CXCR4 CYLD CYP3A7 CYP4A11 DAP DAZAP2 DBH DCTD DDIT4 DDX28
DGKG DHRS7 DIRAS3 DKFZP434A062 DKK3 DLEC1 DOC2B DPM2 DPYSL3 DRAM1 DTNB EBLN2 EDEM3 EIF1B EIF4E EIF4E2 EIF4EBP2 EIF5B ELAVL1 EMSY EN1 ENDOU ENPP1 EPB41L3 EPHA3
ERAP1 ESR1 FAIM FAM149B1 FAM153A FAM50A FBXL12 FCGR2C FDFT1 FGF5 FOXC2 FOXN3 FZD3 G3BP1 GAPDH GATA1 GBE1 GBX2 GGPS1 GINS4 GMCL1 GPATCH1 GPR137 GTF2H2B GTF3C2
HDAC6 HEMK1 HERPUD1 HKDC1 HLA-DRB4 HLF HNF4G HNRNPAB HOMER2 HOXA1 HSPB1 HTR4 IL21R IL4R IPO9 IQGAP1 ITM2B JAG1 JPT2 KANSL2 KCND3 KIAA0485 LAMB4 LAMP5 LAP3
LDB3 LIMK1 LMX1B LOX MLN MTCL1 MTTP MYOZ2 NABP1 NALF1 NCK1 NFKBIA NR0B1 NR0B2 NTHL1 NUP62 PCLAF PIGH PLCE1 POLR1C PPIL2 PRKAG2 PRPF18 PSMB8 PSRC1
RAC2 RADX RAP1GAP RBM6 REEP5 RHPN1-AS1 SH3BP5 SLC5A6 SMNDC1 STK38 SYK TANC2 TBC1D1 TCERG1 TGFB3 TMEM230 TMEM59L TP53 TRAPPC3 UBQLN2 UGCG UTP14A VGLL4 XBP1 ZNF10
ZNF148 ZNF768 ZWINT

Down-regulated or lower (97):
CASP10, HSPG2, EDA, COPS8, ADO, BABAM2, KIFBP, CUL4B, IL6ST, NR1H2, TADA3, PRSS23, NET1, EI24, COX7B, FN1, PGGHG, GFPT1, EIF3A, AOAH, ABCD1, SYNE2, H2BC8, IL17RC, CTSD,
GTF2E2, TAF6, BAHD1, ALDOB, DLK2, ATXN7L1, AKT3, CDHR5, CYP1A1, MPP3, ARID1A, AKR1C1, HEXA, RFC5, FGA, CNTNAP1, GJD2, SMARCC1, ARHGAP35, CBLL1, SPINK2, CSNK1A1, MNAT1, CACNG2, NALF2,
EBP, GPR161, ABCC6, MAP4K5, IFNGR1, AGPAT2, CCNL2, CRB1, BCAT1, DGCR6L, TRIM13, GNRHR, JMJD7, IL12A, HOXD10, CYB5B, FH, EFCAB14, DHX9, TMEM97, NPAS2, LDHC, EPS8L1, CYP2E1, RETREG2,
DGCR8, HMBS, P2RY2, CENPN, COX7A2, TMEM259, PRUNE1, LHX1, CLCN7, ACTL7A, PMS2P1, AP3S2, NRSN2, CEBPB, ID2, OXCT1, HSD17B2, AGFG2, S100A13, COPB2, CGA, COCH
